Gene set: Bestatin_NCI-H661
Species: Homo sapiens
Database: Harmonizome dataset Tahoe Therapeutics Tahoe 100M Perturbation Atlas
Description: Bestatin perturbation in NCI-H661 cell line (Tahoe Therapeutics)
Set type: drug perturbation
Association: gene-drug perturbation associations by differential expression of gene following drug perturbation
Measurement: gene expression by RNA-seq

Increased expression (100):
- HSP90AB1 (heat shock protein 90 alpha family class B member 1)
- TOP2A (DNA topoisomerase II alpha)
- MKI67 (marker of proliferation Ki-67)
- CENPF (centromere protein F)
- CKAP2 (cytoskeleton associated protein 2)
- NPM1 (nucleophosmin 1)
- TPX2 (TPX2 microtubule nucleation factor)
- CENPE (centromere protein E)
- DLGAP5 (DLG associated protein 5)
- ANXA1 (annexin A1)
- H2AZ2 (H2A.Z variant histone 2)
- HSPD1 (heat shock protein family D (Hsp60) member 1)
- PLS3 (plastin 3)
- SMC4 (structural maintenance of chromosomes 4)
- USP1 (ubiquitin specific peptidase 1)
- STAT3 (signal transducer and activator of transcription 3)
- RBM39 (RNA binding motif protein 39)
- YBX1 (Y-box binding protein 1)
- TPM3 (tropomyosin 3)
- TLN1 (talin 1)
- CALU (calumenin)
- TTK (TTK protein kinase)
- LPCAT1 (lysophosphatidylcholine acyltransferase 1)
- G3BP2 (G3BP stress granule assembly factor 2)
- PNN (pinin, desmosome associated protein)
- STIL (STIL centriolar assembly protein)
- UBR4 (ubiquitin protein ligase E3 component n-recognin 4)
- DBF4 (DBF4-CDC7 kinase regulatory subunit)
- ANXA5 (annexin A5)
- SUB1 (SUB1 regulator of transcription)
- KNL1 (kinetochore scaffold 1)
- ZNF217 (zinc finger protein 217)
- LUC7L2 (LUC7 like 2, pre-mRNA splicing factor)
- PAICS (phosphoribosylaminoimidazole carboxylase and phosphoribosylaminoimidazolesuccinocarboxamide synthase)
- DIAPH3 (diaphanous related formin 3)
- KDM1A (lysine demethylase 1A)
- HNRNPDL (heterogeneous nuclear ribonucleoprotein D like)
- NACA (nascent polypeptide associated complex subunit alpha)
- FBXO27 (F-box protein 27)
- NUP155 (nucleoporin 155)
- PRRC2C (proline rich coiled-coil 2C)
- COPA (coat protein complex I subunit alpha)
- GDI2 (GDP dissociation inhibitor 2)
- RNMT (RNA guanine-7 methyltransferase)
- BUB1 (BUB1 mitotic checkpoint serine/threonine kinase)
- VCP (valosin containing protein)
- BMP5 (bone morphogenetic protein 5)
- RAB18 (RAB18, member RAS oncogene family)
- YWHAZ (tyrosine 3-monooxygenase/tryptophan 5-monooxygenase activation protein zeta)
- TOP6BL (TOP6B like initiator of meiotic double strand breaks)
- COASY (Coenzyme A synthase)
- MORF4L2 (mortality factor 4 like 2)
- NDC80 (NDC80 kinetochore complex component)
- PCM1 (pericentriolar material 1)
- CDCA2 (cell division cycle associated 2)
- SCARB2 (scavenger receptor class B member 2)
- BRD7 (bromodomain containing 7)
- CANX (calnexin)
- LTN1 (listerin E3 ubiquitin protein ligase 1)
- KNTC1 (kinetochore associated 1)
- MYBL2 (MYB proto-oncogene like 2)
- UCHL5 (ubiquitin C-terminal hydrolase L5)
- STX16 (syntaxin 16)
- IGF2R (insulin like growth factor 2 receptor)
- HMMR (hyaluronan mediated motility receptor)
- PSMA6 (proteasome 20S subunit alpha 6)
- HMGB2 (high mobility group box 2)
- SPAG5 (sperm associated antigen 5)
- ANLN (anillin, actin binding protein)
- NUP58 (nucleoporin 58)
- UBA2 (ubiquitin like modifier activating enzyme 2)
- KIF23 (kinesin family member 23)
- PAG1 (phosphoprotein membrane anchor with glycosphingolipid microdomains 1)
- VTI1A (vesicle transport through interaction with t-SNAREs 1A)
- SAMD4B (sterile alpha motif domain containing 4B)
- PSMD7 (proteasome 26S subunit, non-ATPase 7)
- NDC1 (NDC1 transmembrane nucleoporin)
- RPL5 (ribosomal protein L5)
- ZMYM2 (zinc finger MYM-type containing 2)
- PPM1D (protein phosphatase, Mg2+/Mn2+ dependent 1D)
- ACBD3 (acyl-CoA binding domain containing 3)
- ARHGAP11A (Rho GTPase activating protein 11A)
- BUB1B (BUB1 mitotic checkpoint serine/threonine kinase B)
- SQLE (squalene epoxidase)
- KIF18A (kinesin family member 18A)
- BUB3 (BUB3 mitotic checkpoint protein)
- PSMD2 (proteasome 26S subunit ubiquitin receptor, non-ATPase 2)
- EIF4G1 (eukaryotic translation initiation factor 4 gamma 1)
- RPS2 (ribosomal protein S2)
- RPL21 (ribosomal protein L21)
- SNRNP200 (small nuclear ribonucleoprotein U5 subunit 200)
- RPS4X (ribosomal protein S4 X-linked)
- NDUFS6 (NADH:ubiquinone oxidoreductase subunit S6)
- DYNLL1 (dynein light chain LC8-type 1)
- SLK (STE20 like kinase)
- NONO (non-POU domain containing octamer binding)
- CAPN2 (calpain 2)
- MYOZ2 (myozenin 2)
- ITGB1 (integrin subunit beta 1)
- ECT2 (epithelial cell transforming 2)

Decreased expression (100):
COL11A1, ERBB4, IMMP2L, HSPA5, ADGRL2, CDH10, CDH6, CTNNA2, CADM2, TSC22D2, BACH2, PCLO, HCN1, TENM3, FNDC3B, RBMS3, ZFAND3, PHIP, GPC3, ROBO1, RERE, HS3ST5, GALNTL6, GULP1, ADGRL3,
PGAP1, PARD3B, SLIT2, MPG, PLPP1, TRIO, IGF1R, BMPR2, SOX5, SEMA3A, NCAM2, LHFPL6, RASAL2, ITGAV, TMSB10, SMG1, ADGRV1, SLC5A3, MAP4, GNAS, ANKRD33B, ZEB2, MRPS30, COL1A2, CDH19,
DOCK5, TMTC2, NRG1, RBM20, FBXO11, UTRN, TRPS1, THBS1, PCDH7, SEMA3E, AHNAK, NCOR2, GAB2, ZNF292, PFN1, MDK, TNRC6B, PTMA, LAMC1, PDE3A, OSBPL10, TENM2, SIPA1L3, NHSL1, TRAK1,
RPL35A, MARCKS, HSP90B1, FOXO1, PAN3, MED12L, PDE4D, RPS27A, SLC44A5, MAML2, ATRX, EIF4G3, LPIN2, KMT2E, VIM, SRPK2, PPP1R12A, ZFPM2, RAD51B, RAPGEF2, HMCN1, GREB1L, MKLN1, JMJD1C, NFKBIA
